Organism: Mus musculus
Source: Enrichr library Aging Perturbations from GEO
Set type: genes differentially expressed between older and younger samples
Resource: http://www.ncbi.nlm.nih.gov/geo/

Up-regulated or higher (241):
2310022B05Rik Abca8a Actb Actr2 Agpat1 Ahcyl1 Akap11 Akr1a1 Alad Alb Aldoc Anp32a Antkmt Anxa5 Ap4s1 Aplp1 Apoa1 Apoa2 Apoc1 Apod Apoe Aspa Atp5mk Atraid AY036118
B2m Bcap29 Bcas1 Bex2 Bex3 Bsg C1qa C4b Ca2 Cbln3 Cd81 Cd9 Cfl1 Chchd2 Chn2 Cirbp Ckb Clip3 Cmas Cnbp Cox4i1 Cox6a1 Cspg5 Ctnnb1 Ctss
Cwc15 Cyp3a11 Ddt Ddx17 Dnajb2 Drap1 Dync1i1 Dynll2 Eif2s3x Eif3f Elovl5 Fabp7 Fau Fbxo2 Fga Fgb Fth1 Fus Fxyd1 Gabarapl1 Gad1 Gapdh Gas5 Gfap Glyr1
Gm10268 Gm10269 Gm12191 Gm2897 Gm4076 Gm5805 Gpi1 Gpm6b Gstm1 Gstp1 H2-D1 H3f3b Haghl Hba-a2 Hbb-b1 Hint1 Hmgn2-ps1 Hpcal1 Hpf1 Hpx Id4 Ifi27 Igfbp2 Il33 Isca1
Iscu Itih3 Itm2b Lamp1 Laptm4a Ldha Ldhb LOC100044627 LOC100048884 LOC630855 Lyz1 Lyz2 Mdh1 Mrpl16 Mrpl2 Mt1 Mup2 Mup7 Ndrg2 Ndufs1 Ndufs2 Neat1 Nek9 Nmnat2 Npm1
Oat Oaz1-ps Pacsin2 Pcdhb9 Pcsk1n Phlpp1 Pisd-ps1 Pisd-ps3 Pkm Plcl2 Pld3 Plekhb1 Plpp3 Pltp Ppp1cc Ppp2r1a Ppp6r1 Prdx1 Mbp Prkar1a Prmt1 Prnp Prpf8 Prxl2b Psmc5
Ptgds Pvalb Pmp22 Pygb Qdpr Rab3b Rabac1 Rac1 Rasl11b Rhoq Rida Rnf5 Rpl10 Rpl10a Rpl13 Rpl13a Rpl14-ps1 Rpl17 Rpl17-ps10 Rpl18a Rpl19 Rpl22l1 Rpl27a Rpl3 Rpl32
Rpl34 Rpl38 Rpl4 Rpl41 Rpl5 Rpl6 Rpl8 Rplp1 Rps11 Rps14 Rps16-ps2 Rps17 Rps18-ps6 Rps21 Rps23 Rps26 Rps27rt Rps29 Rps4x Rps5 Rps6-ps4 Rps7 Rtl8a S100a16 S100b
Saa1 Saraf Sat1 Scd2 Scg5 Sdhb Selenom Selenop Septin4 Serpina1a Serpina1c Shfl Slc22a17 Slc3a2 Smdt1 Snn Snrpn Sparcl1 Sqstm1 Srp9 Srsf5 Sumo2 Swi5 Tceal3 Tecr
Tkt Tmbim6 Tmem230 Tprg1l Trappc6b Trf Tspan3 Vdac2 Vim Vsnl1 Wdr1 Wfs1 Zfas1 Zkscan16 Zmpste24 Zranb2

Down-regulated or lower (359):
Ppp3ca, Gm14290, Timm8b, Atp6v0c, Stmn4, Atp6v0d1, Cplx1, Rph3a, Daam1, Abi2, Ina, Bbln, Gm6788, Ywhae, Pfn2, Mff, Wasf1, Bglap2, Smim15, Rpl36al, Atp6v0b, Fgf13, Tma7, Prdx5, Paip2,
Mllt11, Cdk5r2, Dgkz, Zic1, Atp2b2, Uqcrc2, Rab6a, Cycs, Cap2, Fam81a, Tspan13, Erdr1x, Calr, Sv2a, Ahsa2, Clu, Ndrg3, Syn1, Vdac1, Gm8225, Higd2a, Mtpn, Rgs7bp, Pdcd5, Fnbp1l,
Slc39a10, G3bp2, Gnb2, Pdp1, Camk2a, Nr4a1, Ywhaq, Srm, Cpe, Celf5, Gpm6a, Camta2, Pdpk1, Ndufa5, Osbpl1a, Rps25, Ptn, Ncdn, R3hdm2, Uqcrc1, Trappc11, Septin5, Sptan1, Camk2n1, Fat3,
Ndufb6, Nrxn1, Ociad1, Hsp90aa1, Kctd13, Atp5mj, Cyc1, Cox7c, Cyp46a1, Syp, Pomp, Tmsb10, Npy, Mmd, Uqcrb, Chgb, Chst1, Enc1, Ap3s1, Cdk2ap1, Epas1, Ints6, Basp1, Rpl7a, Egr1,
Hnrnph2, Oaz1, Homer1, Tgtp1, Ndufs5, Rpl21, Frrs1l, Fkbp1a, Cadps2, Ndufa10, Gm13430, Itm2a, Gng10, B4galt6, Gng3, Pak3, BC094435, Camkv, Tmx2, Mapk10, Micos10, Diras2, Glul, Dusp1, Atp6v1c1,
Cox5a, AW046287, Hycc2, Olfm1, Rbbp7, Emc2, Zc3h15, Pdap1, Ywhah, Tmem132a, Uqcr11, Gm5526, Gm14419, Pantr1, Ttc9b, LOC100048552, Cadps, Jph4, Ngef, Cap1, Gm10709, Gm12481, LOC100503721, Fcf1, Ndufc1,
Map1lc3a, Slc6a17, Atp5me, Rtn1, Cracdl, Plp1, Mtch1, Ank3, Prkar1b, Cox7a2, Cadm4, Arc, Polr2l, Serf2, Cox6b1, Atxn7l3, Arpp19, Strn4, Bhlhb9, Klf9, Rpl37a, Gria2, Rab6b, Dynlt3, Pgbd5,
Bhlhe22, Nptx1, Ndufa13, Zmat3, Vcp, Lynx1, Gabrb3, Spcs1, Nbea, Shc3, Slc25a3, Nlk, Myl12b, Slc25a4, Mdh2, Fos, Rtn3, Hpca, Fam107a, Pgk1, Cdipt, Fam53c, Arpp21, Stum, Capzb,
Arhgap44, Ero1a, Eef1a1, Tmsb4x, Chmp4b, Igip, Atp5mf, Malat1, Psma4, Nrep, LOC100505062, Adcy1, Grm5, Snhg11, Tubb5, Dpysl2, Atp2a2, Celf1, Srrm2, Atp5pb, Rnf227, Stmn2, Gng7, Egr3, Cbx6,
Prkcb, Slc25a5, Lztr1, Slc4a10, Ndufa7, Ccl27al, Arl3, Nptn, Rps3a1, Gda, Tubb4a, Vapa, Rps2, Gm20081, Stx1a, GM19420, Srp54a, Atp2b1, Snca, Atp6ap1, Ndufa3, Hspa8, Nptxr, Kcnj10, LOC100504784,
Nefm, Rps15, Nedd8, Brinp1, Qrich1, Ubc, Stmn1, Rps15a, Arf1, Mef2c, Kif5c, Rtl8c, Ppm1e, Syne1, Morf4l1-ps1, Mal, Ndufb10, Ly6h, Rbfox1, Emc10, Gm10335, Rpl9, Hivep2, Cck, Hspa5,
Selenow, Rpl26, Aco2, Pclo, Gap43, Vxn, Pacsin1, Actg1, Lzts3, Rheb, Rapgef2, Psmb7, C78339, Cacna2d3, Fbxl16, Ttc3, Ugt8a, Hsph1, Sipa1l1, Rpl28, Atp6v0e2, Arxes2, Ndufa12, Ndufb8, Smim13,
Tsc22d1, Wipf3, Cop1, Syt11, Eef1a2, Nrn1, Snx3, Itpka, Dynll1, Fbxw7, D430019H16Rik, Plppr4, Hpcal4, Ppp1ca, Ctxn1, Tuba4a, Nudt3, Kifap3, Myl6, Ccl27b, Cnih2, Gde1, Rims1, Atp5f1d, Ndufb11,
Hsp90ab1, Plppr2, Foxg1, Lmtk2, Pin1, Adgrl1, A830039N20Rik, Acot7, Meg3, Uqcrh, Spock2, Skp1, Trappc2l, Atp1a2, Dnaja1, Shank3, Map2, Ndufa1, Atp5pf, Cldn11, Gabra6, Uchl1, Myrip, Atp6v1a, Lamtor5,
Snrpe, Cox6c, Lamp5, Fkbp8, Ndufv3, Rgs4, 9630010G10Rik, Gabrb2, Morf4l2

Set: Mouse brain 4 months vs 22 months GDS1311 aging:68
Study: GDS1311
